Balsalazide (sodium hydrate)_SNU-423
Homo sapiens, Harmonizome dataset Tahoe Therapeutics Tahoe 100M Perturbation Atlas

Balsalazide (sodium hydrate) perturbation in SNU-423 cell line (Tahoe Therapeutics)

Set type: drug perturbation
Association: gene-drug perturbation associations by differential expression of gene following drug perturbation
Measurement: gene expression by RNA-seq

Increased expression (100):
- COL6A3 (collagen type VI alpha 3 chain)
- MYH9 (myosin heavy chain 9)
- TRIO (trio Rho guanine nucleotide exchange factor)
- SMAD3 (SMAD family member 3)
- PDE10A (phosphodiesterase 10A)
- FNDC3B (fibronectin type III domain containing 3B)
- NAMPT (nicotinamide phosphoribosyltransferase)
- DCBLD2 (discoidin, CUB and LCCL domain containing 2)
- FRMD4A (FERM domain containing 4A)
- IGFN1 (immunoglobulin like and fibronectin type III domain containing 1)
- NAV2 (neuron navigator 2)
- ELL2 (elongation factor for RNA polymerase II 2)
- VEGFA (vascular endothelial growth factor A)
- TENT5A (terminal nucleotidyltransferase 5A)
- MYOF (myoferlin)
- ITGB1 (integrin subunit beta 1)
- EEF1A1 (eukaryotic translation elongation factor 1 alpha 1)
- MSN (moesin)
- UBA6 (ubiquitin like modifier activating enzyme 6)
- ZMIZ1 (zinc finger MIZ-type containing 1)
- HIVEP2 (HIVEP zinc finger 2)
- FN1 (fibronectin 1)
- SPTBN1 (spectrin beta, non-erythrocytic 1)
- RTN4 (reticulon 4)
- USP9X (ubiquitin specific peptidase 9 X-linked)
- ABCA1 (ATP binding cassette subfamily A member 1)
- JMJD1C (jumonji domain containing 1C)
- SOD2 (superoxide dismutase 2)
- EXT1 (exostosin glycosyltransferase 1)
- HIF1A (hypoxia inducible factor 1 subunit alpha)
- RUNX1 (RUNX family transcription factor 1)
- ARRDC3 (arrestin domain containing 3)
- ATP13A3 (ATPase 13A3)
- UGCG (UDP-glucose ceramide glucosyltransferase)
- ATXN1 (ataxin 1)
- CADM1 (cell adhesion molecule 1)
- ERBIN (erbb2 interacting protein)
- HDAC9 (histone deacetylase 9)
- FMNL2 (formin like 2)
- SBF2 (SET binding factor 2)
- DST (dystonin)
- BHLHE40 (basic helix-loop-helix family member e40)
- ANO6 (anoctamin 6)
- PLOD2 (procollagen-lysine,2-oxoglutarate 5-dioxygenase 2)
- IL1RAP (interleukin 1 receptor accessory protein)
- HELZ (helicase with zinc finger)
- FLNA (filamin A)
- IGF2BP2 (insulin like growth factor 2 mRNA binding protein 2)
- ESYT2 (extended synaptotagmin 2)
- PPARD (peroxisome proliferator activated receptor delta)
- OGA (O-GlcNAcase)
- EPAS1 (endothelial PAS domain protein 1)
- ZNF608 (zinc finger protein 608)
- MED13L (mediator complex subunit 13L)
- ZNF292 (zinc finger protein 292)
- SPSB1 (splA/ryanodine receptor domain and SOCS box containing 1)
- FOXO3 (forkhead box O3)
- NEDD4L (NEDD4 like E3 ubiquitin protein ligase)
- NOTCH2 (notch receptor 2)
- GALNT2 (polypeptide N-acetylgalactosaminyltransferase 2)
- AHR (aryl hydrocarbon receptor)
- SHB (SH2 domain containing adaptor protein B)
- MLPH (melanophilin)
- TSC22D2 (TSC22 domain family member 2)
- OGT (O-linked N-acetylglucosamine (GlcNAc) transferase)
- MACF1 (microtubule actin crosslinking factor 1)
- ITPR3 (inositol 1,4,5-trisphosphate receptor type 3)
- FHIP1A (FHF complex subunit HOOK interacting protein 1A)
- ZFC3H1 (zinc finger C3H1-type containing)
- STAT1 (signal transducer and activator of transcription 1)
- HUWE1 (HECT, UBA and WWE domain containing E3 ubiquitin protein ligase 1)
- ABCA5 (ATP binding cassette subfamily A member 5)
- EIF4G2 (eukaryotic translation initiation factor 4 gamma 2)
- FLNB (filamin B)
- MX1 (MX dynamin like GTPase 1)
- SPAG9 (sperm associated antigen 9)
- MICAL2 (microtubule associated monooxygenase, calponin and LIM domain containing 2)
- KMT2C (lysine methyltransferase 2C)
- DUSP10 (dual specificity phosphatase 10)
- CD109 (CD109 molecule)
- SRRM2 (serine/arginine repetitive matrix 2)
- CEP250 (centrosomal protein 250)
- DYNC1H1 (dynein cytoplasmic 1 heavy chain 1)
- TGM2 (transglutaminase 2)
- TNIP1 (TNFAIP3 interacting protein 1)
- ACTN1 (actinin alpha 1)
- PTBP2 (polypyrimidine tract binding protein 2)
- ETS1 (ETS proto-oncogene 1, transcription factor)
- MKI67 (marker of proliferation Ki-67)
- CDK19 (cyclin dependent kinase 19)
- FNIP1 (folliculin interacting protein 1)
- ANXA2 (annexin A2)
- PRKDC (protein kinase, DNA-activated, catalytic subunit)
- ANKRD36 (ankyrin repeat domain 36)
- SMG1 (SMG1 nonsense mediated mRNA decay associated PI3K related kinase)
- TJP2 (tight junction protein 2)
- PICALM (phosphatidylinositol binding clathrin assembly protein)
- ADAMTS14 (ADAM metallopeptidase with thrombospondin type 1 motif 14)
- SETD5 (SET domain containing 5)
- CKAP5 (cytoskeleton associated protein 5)

Decreased expression (100):
VIM GAPDH HLA-B HSPA5 TPT1 TMSB10 MT2A FTL RPS12 RPS6 EIF1 HSP90B1 HLA-A RPS8 RPS24 GBE1 AKAP12 RPS3 HMGA2 RPL23 IER3 NAP1L1 RPL37A PTMA B2M
PAPPA RPL19 RPL26 RPLP2 RPLP1 RPS23 BTG1 RPLP0 RPL35A CDH13 RPS19 RPL9 CANX HSP90AB1 RPL36A RPL12 PLIN2 RPS13 LDHA RPS25 GNAS RPL7A HLA-E RACK1 RPL11
RPL34 RPL5 ACTG1 RPS10 RPS4X TMSB4X MARCKS ATRX RPL36 P4HB LOC112694756 ADM ARFGAP3 IQCJ-SCHIP1 SLC38A1 RPL37 IFITM3 RPL32 CXCL8 RPL31 PNRC1 INTS6 RPL10A IFI6 BASP1
DDIT3 HSP90AA1 ARL6IP1 SQSTM1 ZFP36L1 CALR NDRG1 GDF15 GLIS3 RPL27A CD44 SPDYA ENO1 FRMPD4 RPL15 RPS17 RPL30 AFF3 RPS14 RPS27A RPS21 S100A9 FTH1 RPL8 TPM4
